# CPC004 VCAP 24H-cycloheximide-10.0

Organism: Homo sapiens
Source: Enrichr library LINCS L1000 Chem Pert
Set type: genes differentially expressed after treatment with a drug or compound
Resource: https://clue.io/

Up-regulated or higher (126):
- AAK1 (AP2 associated kinase 1)
- AASS (aminoadipate-semialdehyde synthase)
- ABCA5 (ATP binding cassette subfamily A member 5)
- ACTB (actin beta)
- ADAMTS7 (ADAM metallopeptidase with thrombospondin type 1 motif 7)
- ADAMTS8 (ADAM metallopeptidase with thrombospondin type 1 motif 8)
- ADAR (adenosine deaminase RNA specific)
- ADCYAP1 (adenylate cyclase activating polypeptide 1)
- AKAP13 (A-kinase anchoring protein 13)
- AKT1 (AKT serine/threonine kinase 1)
- AKT3 (AKT serine/threonine kinase 3)
- ALDH3A1 (aldehyde dehydrogenase 3 family member A1)
- ALDH6A1 (aldehyde dehydrogenase 6 family member A1)
- ALDH7A1 (aldehyde dehydrogenase 7 family member A1)
- AMDHD2 (amidohydrolase domain containing 2)
- AMPD1 (adenosine monophosphate deaminase 1)
- AMPD2 (adenosine monophosphate deaminase 2)
- ANKRD10 (ankyrin repeat domain 10)
- ANP32A (acidic nuclear phosphoprotein 32 family member A)
- APOE (apolipoprotein E)
- ARHGAP33 (Rho GTPase activating protein 33)
- ARHGAP35 (Rho GTPase activating protein 35)
- ARHGEF17 (Rho guanine nucleotide exchange factor 17)
- ASAH1 (N-acylsphingosine amidohydrolase 1)
- ASCC3 (activating signal cointegrator 1 complex subunit 3)
- ASIC2 (acid sensing ion channel subunit 2)
- ATG9A (autophagy related 9A)
- ATP2B1 (ATPase plasma membrane Ca2+ transporting 1)
- ATP5MJ (ATP synthase membrane subunit j)
- BAG4 (BAG cochaperone 4)
- BHLHE40 (basic helix-loop-helix family member e40)
- BLK (BLK proto-oncogene, Src family tyrosine kinase)
- C11orf71 (chromosome 11 open reading frame 71)
- C1orf115 (chromosome 1 open reading frame 115)
- CA4 (carbonic anhydrase 4)
- CACNA1I (calcium voltage-gated channel subunit alpha1 I)
- CALU (calumenin)
- CAP1 (cyclase associated actin cytoskeleton regulatory protein 1)
- CAPN10 (calpain 10)
- CAPRIN1 (cell cycle associated protein 1)
- CASQ1 (calsequestrin 1)
- CCDC144A (coiled-coil domain containing 144A)
- CCDC22 (CCC complex scaffolding subunit CCDC22)
- CCDC59 (coiled-coil domain containing 59)
- CCPG1 (cell cycle progression 1)
- CDKN2D (cyclin dependent kinase inhibitor 2D)
- CEBPD (CCAAT enhancer binding protein delta)
- CENPS (centromere protein S)
- CETN1 (centrin 1)
- CFH (complement factor H)
- CHAF1A (chromatin assembly factor 1 subunit A)
- CHD8 (chromodomain helicase DNA binding protein 8)
- CLCNKB (chloride voltage-gated channel Kb)
- CLDN5 (claudin 5)
- CLOCK (clock circadian regulator)
- COL1A2 (collagen type I alpha 2 chain)
- COLQ (collagen like tail subunit of asymmetric acetylcholinesterase)
- COMT (catechol-O-methyltransferase)
- COX7A2 (cytochrome c oxidase subunit 7A2)
- COX7B (cytochrome c oxidase subunit 7B)
- CRHR1 (corticotropin releasing hormone receptor 1)
- CROCCP3 (CROCC pseudogene 3)
- CRYGC (crystallin gamma C)
- CUL4B (cullin 4B)
- CUL9 (cullin 9)
- CYP3A4 (cytochrome P450 family 3 subfamily A member 4)
- DCAF11 (DDB1 and CUL4 associated factor 11)
- DDR2 (discoidin domain receptor tyrosine kinase 2)
- DGKD (diacylglycerol kinase delta)
- DNTTIP2 (deoxynucleotidyltransferase terminal interacting protein 2)
- DPYSL4 (dihydropyrimidinase like 4)
- DSC3 (desmocollin 3)
- DUT (deoxyuridine triphosphatase)
- EDEM3 (ER degradation enhancing alpha-mannosidase like protein 3)
- EN2 (engrailed homeobox 2)
- EPS15 (epidermal growth factor receptor pathway substrate 15)
- FDFT1 (farnesyl-diphosphate farnesyltransferase 1)
- FGF5 (fibroblast growth factor 5)
- FOXF1 (forkhead box F1)
- GFAP (glial fibrillary acidic protein)
- GINS2 (GINS complex subunit 2)
- GTF2E2 (general transcription factor IIE subunit 2)
- HBB (hemoglobin subunit beta)
- HDAC6 (histone deacetylase 6)
- HEMK1 (HemK methyltransferase 1, mitochondrial release factors N(5)-glutamine)
- HOXB8 (homeobox B8)
- HTRA1 (HtrA serine peptidase 1)
- IKBKB (inhibitor of nuclear factor kappa B kinase subunit beta)
- INVS (inversin)
- IQGAP1 (IQ motif containing GTPase activating protein 1)
- ITCH (itchy E3 ubiquitin protein ligase)
- JPT2 (Jupiter microtubule associated homolog 2)
- KALRN (kalirin RhoGEF kinase)
- KANSL3 (KAT8 regulatory NSL complex subunit 3)
- KCNN4 (potassium calcium-activated channel subfamily N member 4)
- KDM4C (lysine demethylase 4C)
- KIF5C (kinesin family member 5C)
- KLF15 (KLF transcription factor 15)
- KYAT3 (kynurenine aminotransferase 3)
- LGALS14 (galectin 14)
- MGRN1 (mahogunin ring finger 1)
- MTCL1 (microtubule crosslinking factor 1)
- MUC1 (mucin 1, cell surface associated)
- NRP1 (neuropilin 1)
- P4HTM (prolyl 4-hydroxylase, transmembrane)
- PKIG (cAMP-dependent protein kinase inhibitor gamma)
- PKP3 (plakophilin 3)
- PLCB3 (phospholipase C beta 3)
- PLS1 (plastin 1)
- PPFIBP2 (PPFIB scaffold protein 2)
- PPIA (peptidylprolyl isomerase A)
- PPIL2 (peptidylprolyl isomerase like 2)
- PPP1CC (protein phosphatase 1 catalytic subunit gamma)
- PPP2R5B (protein phosphatase 2 regulatory subunit B'beta)
- PRCP (prolylcarboxypeptidase)
- RAB27A (RAB27A, member RAS oncogene family)
- RAD50 (RAD50 double strand break repair protein)
- RNF34 (ring finger protein 34)
- RREB1 (ras responsive element binding protein 1)
- SORBS3 (sorbin and SH3 domain containing 3)
- TAOK2 (TAO kinase 2)
- TBC1D9 (TBC1 domain family member 9)
- TMEM97 (transmembrane protein 97)
- TP53BP1 (tumor protein p53 binding protein 1)
- WASHC3 (WASH complex subunit 3)
- XBP1 (X-box binding protein 1)

Down-regulated or lower (115):
- ABHD2 (abhydrolase domain containing 2, acylglycerol lipase)
- ADAM5 (ADAM metallopeptidase domain 5 (pseudogene))
- ADCK2 (aarF domain containing kinase 2)
- ADGRE3 (adhesion G protein-coupled receptor E3)
- ADRB2 (adrenoceptor beta 2)
- AEBP1 (AE binding protein 1)
- AKR1C1 (aldo-keto reductase family 1 member C1)
- AMBRA1 (autophagy and beclin 1 regulator 1)
- AMD1 (adenosylmethionine decarboxylase 1)
- AMH (anti-Mullerian hormone)
- ANKHD1 (ankyrin repeat and KH domain containing 1)
- ANKRD36BP2 (ankyrin repeat domain 36B pseudogene 2)
- APOE (apolipoprotein E)
- ARID5A (AT-rich interaction domain 5A)
- ARL1 (ARF like GTPase 1)
- ASRGL1 (asparaginase and isoaspartyl peptidase 1)
- ATP2B2 (ATPase plasma membrane Ca2+ transporting 2)
- ATP6V1D (ATPase H+ transporting V1 subunit D)
- ATRN (attractin)
- BATF (basic leucine zipper ATF-like transcription factor)
- BBLN (bublin coiled coil protein)
- BCL6 (BCL6 transcription repressor)
- BSPRY (B-box and SPRY domain containing)
- C19orf53 (chromosome 19 open reading frame 53)
- CACNG1 (calcium voltage-gated channel auxiliary subunit gamma 1)
- CALR (calreticulin)
- CAPN2 (calpain 2)
- CAPN6 (calpain 6)
- CASP3 (caspase 3)
- CASP7 (caspase 7)
- CBFA2T2 (CBFA2/RUNX1 partner transcriptional co-repressor 2)
- CDC16 (cell division cycle 16)
- CDC25A (cell division cycle 25A)
- CDC42 (cell division cycle 42)
- CDHR1 (cadherin related family member 1)
- CDK1 (cyclin dependent kinase 1)
- CEACAM7 (CEA cell adhesion molecule 7)
- CENPC (centromere protein C)
- CETN3 (centrin 3)
- CHRNA4 (cholinergic receptor nicotinic alpha 4 subunit)
- CIAO3 (cytosolic iron-sulfur assembly component 3)
- CIZ1 (CDKN1A interacting zinc finger protein 1)
- CLK4 (CDC like kinase 4)
- CLTA (clathrin light chain A)
- CLTCL1 (clathrin heavy chain like 1)
- CNOT4 (CCR4-NOT transcription complex subunit 4)
- COA3 (cytochrome c oxidase assembly factor 3)
- COBLL1 (cordon-bleu WH2 repeat protein like 1)
- COPB2 (coat protein complex I subunit beta 2)
- CRISP3 (cysteine rich secretory protein 3)
- CRK (CRK proto-oncogene, adaptor protein)
- CRYBB1 (crystallin beta B1)
- DCAF6 (DDB1 and CUL4 associated factor 6)
- DNAJB1 (DnaJ heat shock protein family (Hsp40) member B1)
- DNAJC9 (DnaJ heat shock protein family (Hsp40) member C9)
- DSG2 (desmoglein 2)
- EFCAB14 (EF-hand calcium binding domain 14)
- EIF3H (eukaryotic translation initiation factor 3 subunit H)
- EML3 (EMAP like 3)
- EXD3 (exonuclease 3'-5' domain containing 3)
- FERMT1 (FERM domain containing kindlin 1)
- FKBP4 (FKBP prolyl isomerase 4)
- FLJ11292
- FOLH1 (folate hydrolase 1)
- GAD1 (glutamate decarboxylase 1)
- GNB3 (G protein subunit beta 3)
- GUCY1A2 (guanylate cyclase 1 soluble subunit alpha 2)
- H2BC8 (H2B clustered histone 8)
- HFE (homeostatic iron regulator)
- HGF (hepatocyte growth factor)
- HMBS (hydroxymethylbilane synthase)
- HMOX2 (heme oxygenase 2)
- HSPH1 (heat shock protein family H (Hsp110) member 1)
- ITGB5 (integrin subunit beta 5)
- KIFBP (kinesin family binding protein)
- LAGE3 (L antigen family member 3)
- LARP4 (La ribonucleoprotein 4)
- LYRM1 (LYR motif containing 1)
- NAXD (NAD(P)HX dehydratase)
- NHLRC2 (NHL repeat containing 2)
- NOTCH1 (notch receptor 1)
- NT5DC2 (5'-nucleotidase domain containing 2)
- OXCT1 (3-oxoacid CoA-transferase 1)
- PAK6 (p21 (RAC1) activated kinase 6)
- PIK3R3 (phosphoinositide-3-kinase regulatory subunit 3)
- PIP4K2B (phosphatidylinositol-5-phosphate 4-kinase type 2 beta)
- PPP1R13B (protein phosphatase 1 regulatory subunit 13B)
- PSMG1 (proteasome assembly chaperone 1)
- RAB11B (RAB11B, member RAS oncogene family)
- RBM15B (RNA binding motif protein 15B)
- RPL39L (ribosomal protein L39 like)
- RRP8 (ribosomal RNA processing 8)
- SCARB1 (scavenger receptor class B member 1)
- SEC61A2 (SEC61 translocon subunit alpha 2)
- SMIM2 (small integral membrane protein 2)
- SMNDC1 (survival motor neuron domain containing 1)
- SNCA (synuclein alpha)
- SNTB2 (syntrophin beta 2)
- STAT5B (signal transducer and activator of transcription 5B)
- STXBP2 (syntaxin binding protein 2)
- TENT4A (terminal nucleotidyltransferase 4A)
- TGFBR2 (transforming growth factor beta receptor 2)
- TIMM17B (translocase of inner mitochondrial membrane 17B)
- TLR4 (toll like receptor 4)
- TMEM258 (transmembrane protein 258)
- TMEM259 (transmembrane protein 259)
- TPD52L2 (TPD52 like 2)
- TRAM2 (translocation associated membrane protein 2)
- TRMO (tRNA methyltransferase O)
- TSPAN4 (tetraspanin 4)
- UBE3B (ubiquitin protein ligase E3B)
- ZC2HC1C (zinc finger C2HC-type containing 1C)
- ZNF10 (zinc finger protein 10)
- ZNF586 (zinc finger protein 586)
- ZNF862 (zinc finger protein 862)
